# MAP2K6 knockdown 96h A375

Organism: Homo sapiens
Source: Enrichr library L1000 Kinase and GPCR Perturbations
Set type: genes differentially expressed after knockdown, knockout, mutation or overexpression of the named gene
Resource: https://clue.io/

Up-regulated or higher (300):
AANAT, ABO, ACTL7A, ADAM2, ALPI, ALX3, ALX4, ANKRD53, APOA4, ARFIP2, ARHGEF38, ASCL3, ASGR1, ASIC3, ASMTL-AS1, ATG3, ATXN8OS, BBS9, BFAR, BMP7, BTRC, CCIN, CD209, CDK5R1, CEACAM8,
CEBPE, CEP104, CEP164, CES1P1, CFAP74, CFDP1, CGA, CGRRF1, CHD9, CHMP3, CHRM4, CIAO2B, CIRSR, CLEC16A, COLQ, CREBBP, CSNK1G1, CT62, CYRIA, CYRIB, DCAF4, DDX3X, DKK3, DLGAP4, DLST,
DMPK, DNAAF1, DNAAF11, DNAH17, DNAH9, DNAJC4, DNM2, DOCK3, DST, DYM, E2F2, EFHD2, EIF3E, ELAC1, ELAVL2, ELP6, EML1, ENTPD5, ENY2, EPM2A, EPN2, ETV5, EXTL3, F10, FAM215A,
FBL, FBXW10B, FGF7, FGFR2, FGFR3, FHIP2B, FLII, FLJ11292, FSCN1, GJA3, GLB1L, GLG1, GNA11, GNAT1, GPR137, GPR63, GPRC5D, GSTM5, H2AC15, HCG4B, HCN2, HECW1, HERC1, HEXA, HGSNAT,
HLX, HOOK2, HOXB8, HROB, HS6ST1, HSD11B2, IL1B, IL1RAPL2, IL4R, IL9R, INHBE, INO80D, INTS1, ITFG2, IZUMO4, JMJD6, KATNBL1, KCNA10, KCNA4, KCNE1, KCNE2, KCNV2, KDM4D, KIAA0509, KIF25-AS1,
KIF5C, KIR2DL4, KLHL28, KLHL35, KLHL4, KLHL7, LAMB4, LAMC2, LLPH, LOC100287590, LOC100499177, LOC220077, LOC284244, LOC646934, LRP2BP, LRRC42, MAG, MAGEB3, MAGEC3, MAP2K7, MAP3K13, MAP4K5, MAPK8, MAST1, MCM3AP,
MED17, MFAP5, MMP14, MSANTD2, MSRA, MTERF3, MUC13, MUM1, MYO5C, MYO9A, N4BP2L1, NAA60, NDUFC2, NECAP2, NEU3, NEUROG3, NFATC1, NGDN, NME5, NMRK1, NMUR1, NPEPL1, NR0B2, NR6A1, OCM2,
OR10H2, OR10J1, OR1E1, OR2C1, OR2H1, OR2H2, OR6A2, OR7C1, OXCT1, P2RX2, PCDH12, PCDHGA11, PCDHGB6, PCNX2, PDCD2, PDCD6, PDE6A, PDGFB, PDHA1, PDPR, PEF1, PEX16, PGLYRP1, PHAF1, PIGL,
PIK3IP1, PIPOX, PKD1, PLAG1, PLIN3, PLXNA2, POGLUT1, PPBPP2, PPM1A, PPP2R2B, PRM1, PRPF40A, PSG11, PSTPIP2, RAB40A, RAB7A, RAG1, RANBP1, RAPGEF1, RAPGEF3, RAPSN, RASA3, RBM5, RCVRN, RGS11,
RGS12, RIC3, RNF17, RO60, RPAIN, RPL23AP53, RPL37, RPS28, RPS2P45, RTL8A, SARDH, SAYSD1, SCGN, SDC2, SEMA3D, SFRP1, SINHCAF, SIPA1L3, SIX5, SLC35C1, SLC4A5, SMC3, SMG6, SNTG2, SOX9,
SP3P, SPAM1, SPATA7, SPIN1, SPINK4, TACR3, TAS2R16, TBL3, TBX2, TCP1, TDRD12, TEX2, TF, TGIF2, TMEM212, TMEM74B, TNFRSF10D, TRAPPC13, TRPC2, TSKS, TSPO2, TSSK2, TTLL5, ULK2, USP15,
USP22, VAMP1, VASH2, VCX2, VHL, VPREB1, VPS11, VPS33B, VPS41, WDR45, WDR7, WEE1, WIPI2, WRNIP1, ZFAND6, ZIC4, ZNF10, ZNF205-AS1, ZNF224, ZNF268, ZNF280B, ZNF329, ZNF354A, ZNF440, ZNF814

Down-regulated or lower (300):
HS3ST1, GABRB2, HMGN5, MGAT5, POLA2, ULK4, AR, FAM234B, PLEKHG6, MOCOS, SOCS3, PARP2, GRHPR, PAAF1, CHRD, DEDD, MED31, SORT1, CFL1, NCAPG, RRP7A, SP140L, SLC25A46, EPB41L4A, DLEU1,
RPL13, CBX5, ZNF428, MORC3, IKZF5, TMEM50A, CAPN1, LRP10, BLMH, CEACAM4, ZNF835, NRCAM, BLVRB, HERC3, SMAD4, CAPRIN1, TYK2, XYLT2, HNF1B, MRM1, HIPK3, TBC1D16, KRT37, SIK2, GPX5,
ATP12A, RPL13P5, FANCC, PREPL, G6PC3, LDAH, SIKE1, MYO1C, CLEC1A, UQCRC2, INSL4, AGFG2, PRKRA, PIERCE1, FERRY3, PLA2G2D, SECTM1, LDHB, MMP11, SEC24D, SUOX, HSD17B11, LPCAT3, SARS2, R3HCC1L,
MRPL33, PCK2, COTL1, TRIM9, CREB1, UBA2, IKZF4, IL1RAPL1, TGFBI, ME1, LINC03124, RNPEPL1, GGA2, ANKRD40, TMCO1, HOXC13, SNX11, AMACR, FMNL1, MINDY2, SEMA7A, FOXD2, ITPR2, SLC16A6, BABAM2,
C11orf58, ANP32CP, FLOT1, CBX2, CXXC1, NDUFA6, MBL1P, PKP1, ZNF556, MRPL40, RPS8, BCAP29, YIF1B, SLC1A6, RRP8, COG2, LOXL1, RWDD2B, TNFRSF4, RPA2, PNPO, PRPSAP2, POMGNT1, CHMP4A, TIMELESS,
GSS, ZNF410, PSMD5, ARFGAP2, CTNNA2, GART, CELP, UBE2D4, TMPRSS11E, GLE1, CNGB3, GCHFR, SUCLG1, CBX8, SIGLEC7, RRP12, GLRX3, MAGEC2, FOXN1, GPR52, NUDT7, DOCK2, ABI2, TOP3A, TSPAN32,
HYDIN, MX2, CENPM, FBRS, EXO1, GABRR2, CELSR1, MASP1, TBC1D10B, NRSN2, CENPO, CAMK2G, PPID, NDUFS1, NEMP1, PGRMC1, KIFBP, PLD1, EXOSC4, ADAM20, TMX1, RNF141, HGC6.3, RHBDF2, SPX,
RPS17, RAB5A, PIGC, DOLK, NIPSNAP1, PRR5, ALDH1B1, MARK2, PAPOLA, ZNF528, PLSCR1, SCLY, BARX2, ZNF197, POLR3C, H2BC10, DISC1, PECR, SUPT20H, ABCC3, SYN3, REST, GRWD1, LY6D, GTF3C2,
CDCA4, RDH8, TRAPPC14, DAB2, SIRPB1, SNU13, CFAP298, ZNF639, TAX1BP3, GAPVD1, VAMP4, APOBR, RECQL5, DPH2, CAT, UBE2L6, ACP1, LOC440434, TMED5, BACE1, TNK1, UBAP1, PIK3R1, ZNF253, NDUFS6,
POLR2D, FZD2, MAGEC1, KCTD2, PARN, MAN1B1, APPBP2, AAAS, PTCD1, CKAP4, RABIF, LMO1, HIP1, MAN1A2, DGCR11, PLCD1, CLEC1B, DECR2, RAB30, SERPINH1, USP18, WDR77, USF2, ARIH2, KCNC2,
PIGV, PIGK, MTNAP1, TMPRSS11D, SPCS3, TES, DOK2, CLIP2, AP1S2, CTNNA3, KIR3DX1, SCRN1, SPTLC1, ZNF79, SIGLEC6, GAS8-AS1, LILRA5, MTCH2, POLR3F, SCEL, BMP10, LAD1, AASS, ATXN7L1, AKAP8,
CSNK1A1, CENPN, GTF2H5, DCLRE1B, DNM1L, CSK, STK25, COMMD4, HSPA5, IFI30, TKT, B3GAT3, SCAMP2, SLC17A1, NDUFB2, NOL12, RNFT1, SLC22A2, CCDC9, INTS12, WASHC3, CCDC134, UBIAD1, FTL, HIF1A
